# CRCGN010_HEPG2_24H:H03

Organism: Homo sapiens
Source: Harmonizome dataset Carcinogenome Chemical Perturbation Carcinogenicity Signatures
Set type: small molecule perturbation
Association: gene-small molecule perturbation associations by differential expression of gene following small molecule perturbation
Measurement: gene expression by L1000 assay

methenamine 9.95 um perturbation at 24 h in HEPG2 (Carcinogenome)

Increased expression (42):
PMM2, CIAO3, DNMT3A, MAMLD1, RRS1, RPP38, P4HTM, MEF2C, STIMATE, RAB11FIP2, NUDT9, VGLL4, HEBP1, LOC122526780, GRWD1, DIPK1A, NMU, HLA-DMA, TGFBR2, EPHA3, IKBKE, SLC75A1, TNIP1, KAT6A, CHN1,
TENT4A, PLA2G4A, ZHX2, ECI1, NCKIPSD, ETS1, PTH2R, CHAC1, GPATCH8, ZNF589, POLR3E, EDEM1, NT5DC2, MBOAT7, ANTKMT, MYBPH, LUC7L

Decreased expression (36):
ZNF586, TM9SF3, CDC20, CASP7, CCNB2, ADI1, LDHD, PKIG, IARS2, PCNA, FABP5, ITGB1BP1, WASHC4, SCCPDH, PLEKHJ1, SNX11, PROS1, TCTN1, ATP6V1D, CASP3, GNAS, TLE1, NRIP1, DCK, TLR4,
PSMB10, CD58, CRYZ, LGMN, TCFL5, PRPF4, MNAT1, C5, OXA1L, IFT46, GPN1
